Set: picotamide-7140
Species: Homo sapiens
Database: Harmonizome dataset CMAP Signatures of Differentially Expressed Genes for Small Molecules
Set type: small molecule perturbation
Association: gene-small molecule associations by differential expression of gene following small molecule perturbation
Measurement: gene expression by microarray

Increased expression (99):
TTC12, RUNX3, ATP11A, ARHGEF2, TBXAS1, FZR1, PTMS, PARP3, ARMC8, IGHMBP2, NRTN, LMO7, VPS13D, ATP6V0E1, LAMP1, ZNF407, DMAC2L, ALDH7A1, BTN3A3, SEMA3F, GGA2, MOCS3, ANKZF1, BRCA2, NCAPH2,
LAMA4, PTP4A3, SLC20A2, TIAM1, MAPK14, TRAPPC14, UTY, OSBPL3, PFKFB2, RPL7, MAPRE3, DLK2, FYN, CENPT, PRMT2IP, UROD, CPPED1, KRT19P2, SC5D, CTSF, GSK3A, COL5A1, MAP3K20, ZC3H3, ZCWPW1,
TNFSF13, PIP4K2B, CPAP, HLCS, FARP1, ZNF286A, USP7, FGF18, PDLIM5, KRT34, MPPE1, PAIP2B, GSDMB, LRRK1, MTHFSD, GRIP2, SOCS3, ALDH2, MYL4, ABCF2, PRICKLE3, VAMP2, THOC5, CNPPD1, CXCL5,
SCN1B, RNASEH2B, PCOTH, CELSR3, APLP2, GPC3, POM121, ABI2, MECP2, NDE1, SFTPC, TGFB1, CYP2R1, EPS15L1, FKBP15, KLF4, RNF6, ODF2, H2BC11, TSSK2, CTNND2, MED25, DDR1-DT, CA5B

Decreased expression (98):
- ABCC5 (ATP binding cassette subfamily C member 5)
- ACTL6A (actin like 6A)
- ANAPC2 (anaphase promoting complex subunit 2)
- ANOS1 (anosmin 1)
- AP1G2 (adaptor related protein complex 1 subunit gamma 2)
- APLP1 (amyloid beta precursor like protein 1)
- ARHGEF5 (Rho guanine nucleotide exchange factor 5)
- ARID4A (AT-rich interaction domain 4A)
- BIRC3 (baculoviral IAP repeat containing 3)
- BRPF1 (bromodomain and PHD finger containing 1)
- C21orf91 (chromosome 21 open reading frame 91)
- CALCOCO1 (calcium binding and coiled-coil domain 1)
- CASP7 (caspase 7)
- CEMIP2 (cell migration inducing hyaluronidase 2)
- CEP131 (centrosomal protein 131)
- CFD (complement factor D)
- CRY1 (cryptochrome circadian regulator 1)
- DCAF4 (DDB1 and CUL4 associated factor 4)
- DDX31 (DEAD-box helicase 31)
- DLEU2 (deleted in lymphocytic leukemia 2)
- ECM1 (extracellular matrix protein 1)
- ENAH (ENAH actin regulator)
- EOGT (EGF domain specific O-linked N-acetylglucosamine transferase)
- ERCC2 (ERCC excision repair 2, TFIIH core complex helicase subunit)
- FCHSD2 (FCH and double SH3 domains 2)
- FHOD1 (formin homology 2 domain containing 1)
- GAB2 (GRB2 associated binding protein 2)
- GID4 (GID complex subunit 4 homolog)
- H1-3 (H1.3 linker histone, cluster member)
- HDAC5 (histone deacetylase 5)
- HDAC9 (histone deacetylase 9)
- HIRA (histone cell cycle regulator)
- HIVEP1 (HIVEP zinc finger 1)
- IPO8 (importin 8)
- ISL1 (ISL LIM homeobox 1)
- JADE1 (jade family PHD finger 1)
- KIRREL1 (kirre like nephrin family adhesion molecule 1)
- KRT6A (keratin 6A)
- LOC730101 (uncharacterized LOC730101)
- MAP3K6 (mitogen-activated protein kinase kinase kinase 6)
- METTL25B (methyltransferase like 25B)
- MGC12488
- MITF (melanocyte inducing transcription factor)
- MPI (mannose phosphate isomerase)
- MXD3 (MAX dimerization protein 3)
- NCS1 (neuronal calcium sensor 1)
- OPLAH (5-oxoprolinase, ATP-hydrolysing)
- P3H2 (prolyl 3-hydroxylase 2)
- PARP16 (poly(ADP-ribose) polymerase family member 16)
- PCBP4 (poly(rC) binding protein 4)
- PCK2 (phosphoenolpyruvate carboxykinase 2, mitochondrial)
- PIK3C2B (phosphatidylinositol-4-phosphate 3-kinase catalytic subunit type 2 beta)
- PISD (phosphatidylserine decarboxylase)
- PLD3 (phospholipase D family member 3)
- PLTP (phospholipid transfer protein)
- POLH (DNA polymerase eta)
- PPL (periplakin)
- PPP1R13B (protein phosphatase 1 regulatory subunit 13B)
- PPP4R3B (protein phosphatase 4 regulatory subunit 3B)
- PRKAA2 (protein kinase AMP-activated catalytic subunit alpha 2)
- PRMT7 (protein arginine methyltransferase 7)
- RAB11FIP5 (RAB11 family interacting protein 5)
- RNF19A (ring finger protein 19A, RBR E3 ubiquitin protein ligase)
- RP2 (RP2 activator of ARL3 GTPase)
- SCMH1 (Scm polycomb group protein homolog 1)
- SERPINI1 (serpin family I member 1)
- SIX1 (SIX homeobox 1)
- SKA1 (spindle and kinetochore associated complex subunit 1)
- SKIC2 (SKI2 subunit of superkiller complex)
- SLC25A15 (solute carrier family 25 member 15)
- SLC31A2 (solute carrier family 31 member 2)
- SMG1 (SMG1 nonsense mediated mRNA decay associated PI3K related kinase)
- SNAPC2 (small nuclear RNA activating complex polypeptide 2)
- SPSB1 (splA/ryanodine receptor domain and SOCS box containing 1)
- SUSD6 (sushi domain containing 6)
- SYF2 (SYF2 pre-mRNA splicing factor)
- TGFB3 (transforming growth factor beta 3)
- THBS3 (thrombospondin 3)
- THOC6 (THO complex subunit 6)
- TMCC2 (transmembrane and coiled-coil domain family 2)
- TMOD3 (tropomodulin 3)
- TPK1 (thiamin pyrophosphokinase 1)
- UBL4A (ubiquitin like 4A)
- UEVLD (UEV and lactate/malate dehyrogenase domains)
- USP5 (ubiquitin specific peptidase 5)
- WDR19 (WD repeat domain 19)
- XK (X-linked Kx blood group antigen, Kell and VPS13A binding protein)
- XRCC1 (X-ray repair cross complementing 1)
- ZFP36 (ZFP36 zinc finger CCCH-type)
- ZFYVE16 (zinc finger FYVE-type containing 16)
- ZNF226 (zinc finger protein 226)
- ZNF254 (zinc finger protein 254)
- ZNF33B (zinc finger protein 33B)
- ZNF552 (zinc finger protein 552)
- ZNF770 (zinc finger protein 770)
- ZNF816 (zinc finger protein 816)
- ZNF84 (zinc finger protein 84)
- ZW10 (zw10 kinetochore protein)
